influenza A_mouse_lymph node, 1 day post-infection_GSE57453_microbe:329
Mus musculus, Enrichr library Microbe Perturbations from GEO

Study: GSE57453
Set type: genes differentially expressed after infection
Resource: http://www.ncbi.nlm.nih.gov/geo/

Up-regulated or higher (386):
H2-DMb2, Taf10, Fchsd2, Pik3ap1, Igkv1-135, Gpx4, H2-Ob, Eif2s1, Ebf1, Ifitm3, Idh3g, Eif4b, Tbcb, Trav12-2, Cops6, Cd37, Mif, Pbrm1, Atp5mj, Tcra-V22.1, Rplp1, Bank1, Mrto4, Ube2g2, Ndufa9,
Asf1a, Cd180, Tyrobp, H3f3b, Ndufb7, Slfn5, Txn1, Selenow, Pax5, Ssrp1, Zfp318, Mrps21, Birc3, Cetn2, Ndrg3, Cox8a, Rps29, Fcrl1, Plac8, Trappc3, Anapc13, Klhl24, Swap70, Lamtor2, Cd53,
Tagln2, Sppl2a, Exosc7, Rpsa, Lyn, Ifi27l2a, H3f5, Ccl5, Pou2af1, Cript, Degs1, Samhd1, Lgals8, Rac2, Gm10481, Srgn, Snord57, Mtrex, Bcl11a, Dtd1, Emd, Uba52, Cd72, Rrn3, Rpl9,
Eef1a1, Rnf7, MARC2, Gimap7, Atp6v1f, Cd19, Trim56, Ifi30, Rpl27, Cd79a, Zfp429, Ly6a, Tle5, Sh3bgrl3, Rpl6, D17H6S56E-5, Mir682, Rack1, Laptm5, Cfdp1, Tmem123, Gabarap, Eif3d, Tmed4, Cct2,
Igkv6-15, Cdipt, Ppp1r9b, Tmbim6, Samd9l, Lmo2, Il17ra, Dusp6, Lyz2, Tbca, H2-Eb1, Sars1, Spcs3, Cd52, Cyb561a3, Cltc, Tmem50a, Gpx1, H2-Ab1, Rpl10, Rigi, Ms4a1, Slfn2, Gdi2, Adrb2,
Snord49b, Smim7, Zbp1, Ndufc2, Ly86, Chmp4b, Ndufa1, Ppp1ca, Scd1, Polr2m, Fcrla, Gatad1, Ptp4a3, Fau, Tada2b, Aldoa, Impdh2, Rpl13, Ccser2, Eif1ad, Capza2, Mesd, Fscn1, Syvn1, Ppa1,
Uvrag, Atp5if1, Psma3, Psma6, Pfdn5, Csnk2b, Card6, Sell, Igkv6-23, Pdia6, Vdac1, Ifi209, Tm6sf1, Crbn, Atp5f1e, Gm12070, Sypl1, Ndufb6, Psmd4, Nlk, Ppig, Akt2, Taf1b, Hsbp1, Capns1,
Psmd6, A530040E14Rik, Rcsd1, Cd38, Ctss, Fcmr, Smchd1, Fam111a, Stt3a, Myl12b, Cr2, Pnrc2, Gapdh, Denr, St6gal1, Trim30a, Psmc1, Pcbp2, Rras2, Nop53, Rnf130, Eif3f, Sesn1, Ltb, Slc9a7,
Stard7, Arpc1b, Ctsd, Dap, Blnk, Gm10069, Dcaf7, Batf, Sla, Txnip, Tnfrsf13c, Smap2, Tnfaip8, Atp5f1b, Septin11, Mrps33, Scp2, Sh3bp5, Trim25, Rasgrp3, Cd22, Ighv1-72, Rpl19, Ctsh, Gatad2b,
Snap23, Arln, Cd74, Rpl4, Serp1, Actr3, Ap2b1, Ifngr1, Rn28s1, Ccdc47, Cxcr4, Bccip, Tubb5, Snord32a, Iqgap1, Cybb, H2-DMa, Naa50, Rpl8, Cd47, Ranbp1, Mrps12, Acp5, Psap, Grcc10,
Rab21, Ccr7, Tcf4, Psenen, Strbp, Mtpn, Zbtb8os, Ddx42, Wdr43, Ephx1, BC031181, Nop58, Bola2, Rtcb, Ndufs3, Rps5, Lrrc8c, Ddrgk1, Fam177a, Zfp36l2, Mix23, Eif2s3x, S100a11, Supt4b, Ly9,
Stk17b, Cd24a, Tax1bp1, Ddx18, Oasl2, Ik, Xrn2, Pdrg1, S100a6, Mrps18c, Vamp8, Serpinb1a, Slfn8, Sp140l1, Mef2c, Psmc5, Gtpbp4, Emg1, Rab8a, Plek, Dazap2, Ly6d, Snrpd2, Fli1, Lipa,
Csde1, Gm6981, Snx5, Gnai2, Trmt112, Pja1, Sem1, Hdac9, Cox17, Kmo, Ly6e, Mir692-1, Gpr171, Capg, Sar1a, Tec, Ighv1-26, Ubl3, Tor3a, Cd79b, Ppm1k, Eif3m, Ptprcap, Zcchc9, Smdt1,
Srp54c, Washc5, Eif3k, Gm44504, Ccni, Prkar1a, Paip2, Tbl1x, H2-Oa, Il2rg, Rab30, Rpl18, Ndufb4, Pfdn6, H2-Aa, Actg1, Ikzf3, Igha, Rnf167, Cct5, Marcks, Il7r, Kynu, Tmem50b, Hnrnpc,
Rps10, Plekho1, Rtp4, Nucb2, Unc93b1, Use1, Akr1a1, Rps26, Nedd8, Cd81, Sp140l2, Actr2, Hcls1, Utp3, Edf1, Ifi35, Trappc6b, S100a9, Serinc3, Rpl11, Cfap68, Myo1e, Ifit3, Arhgap25, Dad1,
Ifit2, Ifi203, Snx2, Sp100, Gnb1, Psmc3, Hadha, Esf1, Gpr65, Coro1a, Tsc22d3

Down-regulated or lower (214):
Hba-a1, Kcnk12, Ptp4a1, Jund, Clk1, Morf4l1, Phf3, Mir680-2, Vamp4, Fosb, Hnrnph1, Gtf2a1, Fndc9, Zfp36, Atp6-ps, Mir330, Prr7, Tpt1, Gm5148, Acadm, Slc38a2, Mir103-2, Rs5-8s1, Rbm4b, Srsf1,
Mir423, Pdap1, Rnf114, Rps6, Lrrc75b, Rpl34, Itk, Tmem87b, Snora75, Dgka, Srsf10, Ipcef1, Dusp22, Malat1, Snord82, Mir703, Tlk2, Snora23, Anp32a, Bex3, Prkacb, Snhg7, G930009F23Rik, Snord104, Atxn2l,
Tmem223, Dmrtb1, Snca, Wbp2nl, Tcf7, Med11, U2af2, Dnajc8, Hoxb3, Klf2, Rbm38, mt-Co2, Grap2, Npm1, Ogt, Rela, Hmgb2, Ifnl2, AY036118, Dynll1, Arf3, Sumo1, Cox7c-ps1, Rsrc2, Pou3f1,
Rgs2, Snora5c, Hspa8, Gm15466, Or11g27, Atf7ip, Smg7, Tex30, Sec61a1, Ndufaf2, Snora24, Cotl1, Rsu1, Serbp1, Gm15455, Tox, Rpl26, Snapc5, Dgkz, Nabp1, Smc4, Ctsw, Snord3b4, Lef1, Nxf1,
Psg23, Rpl14-ps1, Arl4c, Scnm1, Hnrnpa2b1, Ccar1, Gm10548, Hmgn1, Bpgm, Tma7, Nmt2, Cd27, Srsf7, Mir207, Rpl29, Snora31, Snord55, Hbb-bt, Acyp1, Rsrp1, Srsf6, Rbm25, 5730408K05Rik, Arl1, Vpreb1a,
Ccndbp1, Arglu1, Cfl2, Stk38, Cd8a, Qtrt1, Ccdc25, 5830417I10Rik, Rbmxl2, Pfdn2, Mir665, Phlda1, Frat2, Hbb-b1, Rn7sk, Anp32b, Klf7, Scarna17, Rpl5, Ppp1r15a, Trgv6, Cox20, Erdr1x, Chd3, Ccnl1,
Dhx15, Zfp768, Ptma, Rgs1, Rpl38, Pold3, Ss18, Cd5, Arhgef1, Snrpg, Krtap5-3, Tesk1, Tmem230, Mir328, Gas5, Snord22, Golt1b, Tuba1a, Max, Pnn, Ddx6, Cers2, Rpl39, Art2b, Hnrnpa3,
Lcp2, Rbm39, Stoml2, Lck, Mir346, Xcl1, G530012D18Rik, Svip, Trp53, Zc3h11a, Sub1, Rab8b, Hsph1, Rn4.5s, Tnfaip3, Vps26b, Baz1b, Stmn1, Snrnp70, Hamp2, Snhg5, Fyn, Bnip3l, Xist, A130014H13Rik,
HPVC-PS, Alas2, Dapl1, Srsf2, Rps24, Kmt2d, Arhgap9, Nsmce2, Pfn1, Mir598, Agfg1, Rap1a, Chlsn, Gm8580
